# DYRK3 knockdown 96h MCF7

Organism: Homo sapiens
Source: Enrichr library L1000 Kinase and GPCR Perturbations
Set type: genes differentially expressed after knockdown, knockout, mutation or overexpression of the named gene
Resource: https://clue.io/

Up-regulated or higher (300):
ACHE, ACO2, ACOXL, ADAM3A, ADAM7, ADAMTS8, ADORA1, ADRA1A, ADRA1D, AFDN, AGAP2, AGGF1, AKAP4, ANKRD53, APC2, ARR3, ATF6B, AVPR1A, AZGP1P1, B3GALT4, BAZ2A, BTF3P11, C22orf46P, C3orf36, CABP2,
CACNA1C, CACNA1E, CACNA1G, CACNA1I, CACNG5, CARD14, CBFA2T2, CCDC134, CCNK, CDADC1, CDH20, CDH4, CEACAM3, CEP104, CHRNA4, CHRNB3, CLCN7, CNGB1, COLQ, CPNE6, CRACDL, CRHR1, CRX, CRYBA1, CTAGE11P,
CYP2U1, CYTH4, DAGLA, DBT, DCAF4, DCAKD, DCLK2, DDR1-DT, DGCR6L, DHRS12, DHX29, DLGAP1, DLX4, DLX6, DNAJC28, DNAJC4, DOHH, DRD4, DUX4L8, EEF1G, EFCAB6, EIF1B, EIF4G2, ENTREP2, EPB41L5,
EPCIP, ESRRB, FAM215A, FETUB, FGF21, FGF8, FLJ13224, FLJ21369, FN3K, FOXD2, FRMPD1, FRS3, GEMIN8, GFRA2, GJA5, GLRA1, GNAS, GNAT1, GOLGA8G, GPC1, GPR37L1, GPX5, GRIK4, GRIP1, GTF2A1,
H1-1, H1-5, H2AC15, H2BC14, H2BC3, H3-4, H3C1, H3C2, H3C7, H4C7, HABP4, HCG9, HDAC6, HERC3, HEXA-AS1, HEYL, HIF3A, HOXD12, HS3ST3B1, HTATSF1, HTR7P1, IBA57, IDUA, IL12RB1, IL25,
IL3, IL36R, IL9R, IMPG1, IRGC, IST1, KCNH6, KCNK10, KIAA1614, KIDINS220, KIF25-AS1, KLHL35, KLHL9, L3MBTL1, LAMTOR5, LARP7, LATS1, LILRB5, LILRP2, LIMK1, LINC01558, LOC100129648, LOC100287483, LOC145678, LOC400084,
LOC57399, LPAL2, LRIT1, LY6G6E, MAGEA8, MAP2K7, MC3R, MCF2, MGAT3, MIP, MIR622, MKRN3, MKRN7P, MLLT1, MMP20, MRTFA, MSI1, MTHFR, MUM1, MUSK, MYH14, MYH15, NBR2, NCOA2, NCR2,
NEURL1, NGB, NMUR1, NOVA2, NPHS1, NR2E3, OAZ1, OR2H2, OR3A1, OR7E19P, OSBPL7, OTOF, OTUD7B, PBOV1, PBX2, PCDH11X, PCDHGA1, PDE11A, PDE4C, PDE6A, PDE6B, PDK2, PDX1, PEX26, PHF24,
PHF3, PIGV, PLA2G6, PLPPR2, PLSCR2, PLXNB2, POFUT2, POU6F2, PPIAL4A, PPP1R37, PPP2R5E, PPP4R2, PPY2P, PRAMEF10, PRKN, PRM1, PRR14L, PSG11, PSKH1, PSORS1C1, RAD21L1, RBM12B-AS1, RBM5, RGS11, RGS6,
RHO, RNASEL, RNF40, RPS2P45, RS1, RSPH6A, SCAND1, SCN8A, SCNN1D, SEC14L4, SH3BP2, SIGLEC8, SIRT3, SIRT5, SLC25A23, SLC26A1, SLC34A1, SLC9A2, SLC9A3, SMAD6, SOS2, SOX1, SPACA1, SPAG11A, SPATA1,
SPATA31C2, SPATA31F2P, SS18, SSTR1, SSTR3, SSTR5, ST7L, STK16, TAB1, TACR1, TAOK2, TBX6, TCL6, TEX28, THTPA, TIGD6, TMEM143, TMEM238L, TNP2, TNR, TPT1, TRAFD1, TREH, TRIM48, TRPC3,
TRPC7, TSKS, TSSK1B, TUBB7P, UBE2I, UBE3A, UQCRQ, USP29, VAV1, VENTXP1, VPS28, VPS53, WDR55, WDTC1, WNT1, WNT6, WNT7A, ZBTB7A, ZHX3, ZMAT5, ZNF132, ZNF157, ZNF174, ZNF335, ZPR1P1

Down-regulated or lower (300):
AAAS, ABCF2, ABI2, ABITRAM, ACOT9, ACRV1, ACTG1, ADAM5, ADCY10, ANAPC1, APBA3, APOL5, ARHGEF38, ARIH2, ASAP1-IT1, ASIC1, ASMTL-AS1, ASNSD1, ASPM, ASS1, ATP6V1D, B3GNT4, BCL2, BTN2A3P, BUB1,
BUD31, C9orf40, CBL, CCDC9, CCHCR1, CCT8L2, CD320, CDC14A, CDC25A, CDC25C, CENPI, CEP68, CEP76, CFL1, CGREF1, CHEK2, COA1, COL19A1, COPS2, CRYBG2, CSE1L, CSF1, DDX18, DEDD, DNAJC9,
DNPEP, DONSON, DUS4L, DYRK3, EEF1A1, EGFR, EIF4E2, EIF4EBP1, ERCC6L, EXOSC2, EXOSC5, EYA3, FAM120A, FAM66D, FAM76A, FASTKD2, FASTKD4, FLJ20712, FOXN3-AS2, FRMD8, GART, GCFC2, GDF15, GHRHR, GNAT3,
GP6, GPATCH4, GPR161, GRIP2, GRM1, GTF3C3, GTPBP8, GTSE1, HAUS5, HAUS6, HFE, HJURP, HOXC5, HPSE2, HSDL2, HSPB1, IAPP, IARS1, IFNA10, IFNA16, IFNA17, IFNA5, IFNAR2, IFT22, IGF1R,
IGHG1, IHH, IL22, INPP5B, INVS, IPO9, IPPK, ITGAE, JMJD6, JPH2, KALRN, KAZALD1, KIAA0586, KIF18A, KIF20B, KIF5A, KLHL23, KPNA1, KRT35, KRT38, KRTAP5-9, KXD1, KYAT1, LIM2, LINC00474,
LINC01565, LOC100131510, LPCAT3, LRRC37BP1, MAGEC2, MAGOH2P, MAPKAP1, MCM7, MED6, METTL2B, MIA2, MOGAT2, MPL, MRPL39, MRPL42, MS4A2, MTHFD2, MYCT1, MYO19, NCBP1, NCLN, NEDD4, NENF, NEUROD4, NMT1,
NOX3, NPHP1, NR2F6, NRIP1, NSUN7, NUP188, NUP205, OR12D2, OR12D3, OR2S2, OR7C2, OR7E24, ORC5, PADI3, PARP2, PARPBP, PDS5A, PFDN1, PHTF2, PIK3C3, PKM, PLOD3, PML, PMS2P1, POLD1,
POLR1F, POLR2D, POU6F1, PREX2, PRKAA2, PRSS23, PSIP1, PSMC1, PSME2, PTBP3, PTPN14, PYCR1, QSER1, RAD51B, RAD54L2, RAVER2, RBM19, RBM26, RFC1, RIF1, RNF123, RNF39, RPAP1, RPIA, RPL12,
RPL13A, RPL15, RPL18, RPL19, RPL21, RPL23, RPL23A, RPL24, RPL27, RPL28, RPL32, RPL39, RPL41, RPL5, RPL7A, RPL9, RPLP0, RPLP1, RPS10, RPS13, RPS14, RPS16, RPS18, RPS19, RPS23,
RPS24, RPS27, RPS27A, RPS28, RPS3, RPS3A, RPS4X, RPS6, RPS7, RPSA, SCAND2P, SCARB1, SDF4, SEMA7A, SENP3, SF3A3, SIRPB1, SLC19A1, SLC43A1, SLC49A3, SLC66A3, SMARCD1, SMIM2, SMOX, SND1,
SNRNP200, SPDEF, SPOUT1, SSX7, ST7, SUV39H1, TARBP2, TBC1D1, TEX10, TIMELESS, TIMM9, TLCD3A, TMED3, TMEM214, TMEM39B, TMF1, TNFSF18, TRMO, TRMT11, TSR1, TTC27, TTF1, TTK, TUBA1B, TUBA1C,
TUBA8, TUBB1, U2AF2, UBC, UGDH, UGGT1, UIMC1, ULK4, UNC93A, URB1, URM1, USP24, VPS13C, WDHD1, WDR1, XYLB, YAF2, ZNF208, ZNF3, ZNF384, ZNF473, ZNF507, ZNF710, ZP2, ZSCAN5A
